Organism: Homo sapiens
Source: Enrichr library Sciplex Drug Perturbation Signatures 2025
Set type: genes differentially expressed after treatment with a drug or compound
Resource: https://jaspar.elixir.no/

Up-regulated or higher (499):
NR2F2, SMAD3, NFAT5, IDE, CCDC88A, IL6ST, CTSD, LRCH1, LDLR, DHRS3, RPL32, WNK1, OPN3, GRINA, PACS1, EPB41L4A, ORAI2, RSL24D1, MYOF, GALNT2, SRGAP2, BABAM2, TSKU, KLF5, HMGCS1,
AKAP13, LARP1B, SKIC3, RPS29, CAPN2, CLPTM1, FCHSD2, FBXO22, CALM1, EPHX1, LZIC, TSC22D1, CXXC1, WASHC2C, RSPO3, PROC, SIK3, GLIS3, LRP10, EFNA5, HMGCR, CCDC142, MACF1, SULF2, EXT1,
CALR, AKR1B1, SYNE1, LOXL2, PITPNM2, SYTL2, TOR1AIP2, MINK1, EREG, ZDHHC9, SVIL, AKR1C2, APP, COX6B1, GCNT3, BLTP2, TKT, SCD, LRRFIP1, ARL15, EMC10, TCTN3, TM4SF1, POLR2L, KDM1B,
CARD6, SLMAP, UBB, PRKCA, POTEF, PPP2CB, SSH2, ITM2B, WDR70, MYO1E, RRM2B, TRAPPC12, SDC1, UGDH, POLD4, NHS, SKA2, LURAP1L, KIAA0319L, VPS8, NDUFAF6, SRGAP1, MYBBP1A, MGAT5, ARNT2,
ITGA3, CDC42BPB, SYNPO, EIF4G2, MYCBP2, GLG1, ATP1B1, ANTXR1, MGST1, SDHC, RPS2, HKDC1, PRNP, MEGF9, MITF, EIF5AL1, RGS20, ENTPD5, TRAPPC13, NSD1, ZNF217, SEMA3A, DOT1L, NUMA1, EXT2,
ANKRD28, PLAAT3, SPTBN1, ZNF638, FDPS, PLCE1, PPIB, MAPK14, SOCS5, ALDH1A1, UBL4A, RNF215, PTPN2, DSTYK, TOM1L2, NPEPPS, SEPTIN9, SARS2, UQCRC1, GOLGA3, PTPRJ, PHF14, RUSC2, P3H2, EIF3I,
NCOA3, VTA1, GPRC5A, FADS2, PKM, KIRREL3, EIF4G3, CINP, CLDN1, PTPN14, STAT3, AGR2, UBR2, TOB1, REXO2, FAM107B, IRAK2, VMP1, TBC1D9B, ATG10, CDPF1, PEDS1, HEATR5B, IQGAP2, BTBD7,
BMERB1, SLC25A39, HERC4, CTSB, DCBLD1, OSBPL10, TSPAN14, TPM2, EPHA2, COG5, PCNX2, ABTB3, COG8, GSK3B, STAM2, MAST4, PDE4D, SIL1, HHAT, NF2, RAB10, EIPR1, MBNL2, TMPRSS4, PAPPA,
ARHGAP1, XPR1, RPLP2, GULP1, CYB5B, GATA3, CLCN3, ENO1, TBC1D22B, PRXL2A, PKD1L2, NQO1, NPM1, SERPINE1, CUEDC1, SUGP2, PLEC, GCLC, TIGAR, IMMP2L, TNFRSF10D, WASF2, INO80, LTAP1, LAMC1,
TNFSF15, TFAP2A, PAWR, ATRX, SIPA1L3, ZNFX1, SUMO2, FCHO2, PLD5, PDE4B, AREL1, IPMK, CBFA2T2, WWC1, LNX1, DAG1, SNAPC1, MAML3, TNS3, MAZ, FAM234A, MVP, KANK1, IDH3G, UBE2H,
SFTPA2, EYA4, SHARPIN, GNAS, AHSA1, GCLM, PHF6, PTGES2, MAST2, PHLDB2, CSGALNACT1, S100A6, AREG, EMP3, TNFRSF10B, STXBP5, M6PR, AKR1C1, BAZ2B, ACTN4, NR3C1, MAP7, TRIP11, CCDC90B, NAV2,
DENND5A, CD151, NTPCR, RHOQ, FTL, TM4SF4, CTPS1, SP100, PLPP1, PPM1D, SQSTM1, FKBP9, FLRT3, SLC17A5, KRT7, VPS41, IGSF11, GNAI1, KRT8, APBA2, PTPRM, BICDL1, MECOM, CEMIP2, NOPCHAP1,
KRT18, TNFRSF1A, CMBL, CASK, PUM3, CREB3L2, STT3B, GDF15, NOTCH3, CEBPZOS, SHC1, NARS1, GFOD2, CDH17, RPL38, HSF1, RPL30, TMEM131, UBE2B, FNBP1, CIZ1, COX6C, PDCD6IP, RUSF1, TMEM135,
CPEB4, MBOAT7, TBC1D5, USP33, MYEOV, UBE3C, WNT7B, PSMD1, RTN4RL2, EEPD1, PDIA6, TRIP12, GPX2, CYFIP2, ALDH3A1, RPL35A, BHLHE40, AKR1B10, FRMD5, ROCK2, SLC7A5, CPEB2, UQCRFS1, SKAP2, VGLL4,
PIP4K2A, GPR39, CAPZA1, ASAP1, HSD17B12, GCNT2, EDEM2, BTBD10, AMIGO2, LEMD2, MRFAP1, AP2A1, CPA6, PPIA, KYNU, S100A10, SLC38A9, UBE4B, MKNK1, GALNT1, UPF1, SGPP1, CCNK, NOVA1, PRSS23,
TP53INP1, GAPDH, SNX6, AHNAK2, TMX1, CHURC1, MPG, CCND3, KIAA1671, RNF145, SYCP2, COX7A2, LDHA, ELF3, ATAD1, LPIN2, PRDX1, GALNT10, B3GALNT2, ZC3H7A, PCLO, LAPTM4A, CLU, SLC25A33, RBM15,
BTBD2, MAP3K13, TNRC18, CHSY1, SQLE, MKNK2, HSP90B1, TFCP2, COMMD1, KRCC1, SPATA6L, NT5C3B, MTRF1, MFSD11, POMGNT1, LMAN2L, ITFG1, ATF6, IL18, FASN, TNKS2, REV3L, NUAK2, EEF2, APTX,
HEATR5A, FGD6, MYL6, ACTN1, MAP1B, OAZ1, RPS19, GSTK1, STX4, DPP7, SLIT3, ODF2L, AKR1C3, NXPE3, SYNJ2, FKBP4, SIDT1, AK1, ARHGAP18, ACSL3, ZFP36L1, SLC25A12, CLIP4, THSD4, ADSS2,
SYNGR2, IGF1R, SMARCAL1, CAPN1, PTK2B, IGFBP4, NAMPT, GON4L, HACD3, ZYG11B, DOCK6, ATOSA, CDR2, SNX2, WDR27, TMSB10, SLC25A32, MSI2, HNRNPU, MDM2, S100A4, ARHGAP12, DST, NRP2, SLC35F3,
ACACA, COL5A2, RORA, PRAG1, UBC, MAML2, NRCAM, HIF1A, COL4A5, ANXA2, DLG5, PROCR, MXD4, LGALS3, NRG1, TMEM123, TSPAN3, PRMT9, ITGB5, GAPVD1, ACYP2, AEBP2, TMEM164, TM7SF3

Down-regulated or lower (500):
CHD7, CRTAC1, CCNY, SLC12A2, OPHN1, CDC42BPA, ZRANB3, POLA1, RPRD2, RPS5, TMPO, CAPZB, BMPR1A, NUSAP1, PKP4, TENT4B, PDIA4, WWOX, HDAC1, RRBP1, PLEKHA5, RAB6A, RANBP17, CDKAL1, AKAP10,
UGGT1, LSM14A, MCU, OXSR1, GNG12, KIF18A, FANCI, SLC38A2, RFWD3, FAM193A, COMMD10, UBAP2, SNAP25, RBM39, EVA1C, SLC16A4, VKORC1L1, PDS5A, DIAPH3, SH3RF1, ELF2, TRA2A, SLC4A7, TUBA1B, LMTK2,
LARP4B, NUFIP2, LIMCH1, XPOT, NRF1, TTC3, FOXK2, BMP6, AGAP1, PTPRF, GGNBP2, SUPT16H, SRPK2, CNTNAP3, METTL16, STK24, USP37, NR2C2, GPCPD1, MICAL3, POLK, PTGR1, ZNF207, IARS1, TOPBP1,
SRSF4, KIF14, GMDS, KAT6A, MYO18A, KCMF1, GMPS, AGO3, PRC1, SLC22A3, IPO7, PLS3, FNBP1L, UNK, ADAM17, SCAF11, DOCK1, MYO10, PATJ, GALM, TNRC6B, MIS18BP1, POU2F1, TPR, RPL18,
BRCA1, G3BP1, TBL1X, AKAP9, PPP6R2, R3HDM1, LGR4, SMURF1, DTNB, ANKS3, UGGT2, MLLT10, GART, LRIF1, SMC4, NCOA1, SYNE2, HIPK2, OLA1, RPL23A, RPN2, RHPN2, SMG6, SMC6, TRIM28,
BCLAF1, FBXO11, KHDRBS1, EGLN1, SLC16A1, PRKDC, ANXA4, CAPNS1, NINL, CRLF3, BMPR1B, MAP3K20, NPTN, IGFBP3, HSPD1, MYO19, DBF4B, CA12, SH3KBP1, ARHGAP11B, IGF2BP3, TLK1, GALNT11, CERT1, PLAUR,
NOP58, CNTNAP3B, SRPK1, PLOD1, TLK2, KIFC3, PER2, BPTF, AHI1, THSD7A, SRSF10, ARHGAP32, DNAJC2, RPS6, MALT1, NSMCE2, QRICH1, ARFGEF1, BRIP1, MLPH, MKI67, PDE7A, NIBAN2, ADCY9, BICC1,
NAA15, MPHOSPH9, RPL4, MBNL1, ADGRA3, PTPN4, TTC19, MARK3, ABI1, ECI1, MYO1D, SEC23A, ARIH1, ZMYM2, FGG, ARHGAP26, TPI1, CTBP2, ZCCHC7, LMBR1, ATAD2, TAB2, MICU2, ERC1, HNRNPD,
NUCKS1, ECPAS, GEN1, AKAP12, PDE8A, TBC1D8, NR1D2, DIS3L2, MAP4, GSR, CMIP, YWHAQ, GTF3C2, TXNRD1, FOSL1, USP9X, EHBP1, GTF2IRD1, CDK13, CMSS1, ALMS1, YARS1, KIAA1958, TASP1, NCOR2,
FUT8, TUBGCP5, CORIN, UBE2R2, TRIM37, SPATS2, PDE10A, FBXL20, TAF15, ASPH, ZNF367, STRN3, KARS1, DGKD, VPS54, DNAJC7, RPSA, THADA, PCM1, SERINC5, CUX1, ATXN3, ASPM, PHKB, GFPT1,
WWTR1, MARCKS, ANP32A, BOD1L1, STIL, ATP1B3, KIF18B, SREK1, TOP2B, PSD3, EIF4G1, RCC1, TNPO1, HNRNPUL1, TOP2A, FRMD3, ZSWIM6, WTAP, PDIA5, RTTN, IRS2, NPLOC4, ACTR2, ITGB1, PIGU,
SLC4A4, ARID1B, GLYR1, RNASE1, SHANK2, UIMC1, DTL, KNTC1, HEATR1, NUDCD3, DNAJC1, NCOR1, SSH1, CDC27, ATE1, LDLRAD3, KDM3B, HSP90AA1, SCLT1, ABCC3, LMNA, PMEPA1, CHPT1, NR6A1, RPL8,
TAF1, RSL1D1, VTI1A, NECTIN2, FAF1, MYO5A, CLIP1, TNFAIP8, PRKD1, SMCHD1, SBF2, MTCL2, KPNA2, GPATCH8, CYP24A1, ARHGAP11A, NFATC2IP, TACC1, ROBO1, SLC23A1, STIM1, PLCB1, RALY, CANX, PMM2,
IGSF1, CNTN1, RPS6KB1, TCF12, ANKRD44, UBN1, DHDDS, ZBTB20, H2AZ2, MTHFD1L, THRAP3, PTK2, RPL15, ANKRD26, VIM, YWHAE, TTC28, DDX46, XRCC5, MYADM, HELLS, SRRM2, FGA, ST6GAL2, WDR62,
MSH2, WDR43, JMJD1C, MED13L, MPP3, NUMB, GOLGA4, IQCB1, KIF23, GRB2, PPCDC, PAN3, CHD1, HP1BP3, TAF2, DSTN, RAP1B, GPRIN3, MUC5AC, HMMR, CP, HDAC8, ROCK1, PRKCSH, MLXIP,
TANK, MYO9A, KIF13B, GDI2, GOLGB1, SETD5, SHTN1, PCED1B, FAM13B, STRBP, XPO1, SLC30A6, CFDP1, ANKRD11, PCSK5, CSTPP1, FN1, CALU, CPT1A, TOP6BL, RAI1, CSE1L, TOM1L1, PPP4R3A, PUM2,
CACNA1D, TCF25, STAG2, ENOSF1, RNF38, DDX56, WRN, PARD3, TOP1, AUTS2, MBD4, LRP8, CALM2, TPM4, PIK3CB, PHC3, KANSL1, PPP2R3C, SLA2, ATP2A2, MUC5B, MTUS1, ACBD3, RBL1, NUP62,
EIF4B, PIKFYVE, WDFY2, LITAF, BDP1, EML4, HIP1, RSRC1, RRP1B, NEO1, NSD2, ARB2A, NCAPG2, YIPF5, CBX5, MSRB3, CENPF, GRAMD1B, ETF1, ITCH, KIF4A, RAB2A, CEP350, DNAJA1, AKT3,
DENND5B, NRP1, ECE1, ARID2, TK1, CERS6, SND1, HSPA9, TPX2, PAPSS2, CLMN, RNASE12, VPS53, DSCAM, FANCA, BRD4, PLEKHH2, GPD2, RREB1, SNRNP70, ZNF146, ZXDC, SF3B3, SPIDR, FOXN3,
CKAP5, GOLPH3, ZFHX3, LRPPRC, FMNL2, BIRC6, ZNRF3, CENPP, AQR, HOOK3, TRAP1, NAA16, TSEN2, CCDC57, EZH2, EPS8, ECT2, PRPF3, CACNA2D1, RPS6KA3, LTBR, MRPL13, TRA2B, DARS1, FLVCR1

Set: A549 TOZASERTIB 1ΜM 24H
